Gene list: BRD-K05396879_15-delta prostaglandin J2_HA1E_6.0_h_10.0_um
Species: Homo sapiens
Database: Harmonizome dataset LINCS L1000 CMAP Signatures of Differentially Expressed Genes for Small Molecules
Set type: small molecule perturbation
Association: gene-small molecule associations by differential expression of gene following small molecule perturbation
Measurement: gene expression by L1000 assay

Increased expression (104):
1060P11.3, ABCG2, ABHD4, AKR1B10, AKR1C1, AKR1C3, ARAP2, ASNS, ATF3, ATF4, ATP1A2, ATP2B1, ATP6V1G1, BAG3, BAMBI, CA1, CEBPB, CHD1, CHORDC1, CPE, CRISP3, CSRP1, DDIT3, DDIT4, DNAJB1,
DSE, DUSP5, EIF5, FNDC3A, FTH1, GADD45A, GADD45B, GDF15, GLUL, HECA, HERPUD1, HLA-DQA1, HMGCS1, HMOX1, HSPA1A, HSPA6, HSPA9, HSPD1, HSPH1, IFI27, IFI44L, IFRD1, IGHD, IGHM, IGKC,
IGKV1-5, IGKV3-20, IGKV4-1, IGLJ3, IGLV2-23, ISG20, ITM2A, JCHAIN, KLF4, KLF9, KLHL21, MAP1LC3B, MAPKAPK5, ME1, MICAL2, MLLT11, MMP13, MTHFD2, MTUS1, MUC5B, NAMPT, NEAT1, NIBAN1, NPC1, NR1H2,
NUP58, PDE8A, PFKFB3, PHGDH, PIR, PMAIP1, PPP1R15A, PROM1, RBPMS, RGS2, RIOK3, RSRC2, RYBP, SEL1L3, SELENBP1, SH3BGR, SLC1A4, SLC24A3, SLC30A1, SLC7A11, TBPL1, TES, TOX3, TRIB3, TSC22D3,
TWIST1, UGDH, UPP1, XBP1

Decreased expression (55):
- CST4 (cystatin S)
- CCNF (cyclin F)
- S100A7 (S100 calcium binding protein A7)
- PRAME (PRAME nuclear receptor transcriptional regulator)
- CA12 (carbonic anhydrase 12)
- CLDN1 (claudin 1)
- ATF5 (activating transcription factor 5)
- PLBD1 (phospholipase B domain containing 1)
- CCDC85B (coiled-coil domain containing 85B)
- NAV2 (neuron navigator 2)
- SPRR1B (small proline rich protein 1B)
- CD9 (CD9 molecule)
- ARHGAP29 (Rho GTPase activating protein 29)
- SFRP1 (secreted frizzled related protein 1)
- NFKBIA (NFKB inhibitor alpha)
- PDGFRA (platelet derived growth factor receptor alpha)
- HOXC6 (homeobox C6)
- MTCH2 (mitochondrial carrier 2)
- AURKA (aurora kinase A)
- CST1 (cystatin SN)
- KRT14 (keratin 14)
- NFIB (nuclear factor I B)
- FZD7 (frizzled class receptor 7)
- OPHN1 (oligophrenin 1)
- PEBP1 (phosphatidylethanolamine binding protein 1)
- MAGEA3 (MAGE family member A3)
- CXADR (CXADR cell adhesion molecule)
- POLR2L (RNA polymerase II, I and III subunit L)
- PLK1 (polo like kinase 1)
- MAGEA12 (MAGE family member A12)
- NRN1 (neuritin 1)
- TNS3 (tensin 3)
- AUTS2 (activator of transcription and developmental regulator AUTS2)
- MRTFB (myocardin related transcription factor B)
- TMEM97 (transmembrane protein 97)
- SCD5 (stearoyl-CoA desaturase 5)
- LAMP5 (lysosome associated membrane protein 5)
- EFEMP1 (EGF-like fibulin extracellular matrix protein 1)
- CRIP1 (cysteine rich protein 1)
- FAM3C (FAM3 metabolism regulating signaling molecule C)
- DDB2 (damage specific DNA binding protein 2)
- IGFBP4 (insulin like growth factor binding protein 4)
- HPGD (15-hydroxyprostaglandin dehydrogenase)
- TMEM45A (transmembrane protein 45A)
- TACSTD2 (tumor associated calcium signal transducer 2)
- KRT16 (keratin 16)
- DSP (desmoplakin)
- ZNF185 (zinc finger protein 185 with LIM domain)
- DLD (dihydrolipoamide dehydrogenase)
- RPS6KA1 (ribosomal protein S6 kinase A1)
- MAGEA6 (MAGE family member A6)
- JADE2 (jade family PHD finger 2)
- SPRR1A (small proline rich protein 1A)
- ERBB2 (erb-b2 receptor tyrosine kinase 2)
- DDX3Y (DEAD-box helicase 3 Y-linked)
